Gene set: CPC006 A549 6H-BRD-K17140735-11.1
Species: Homo sapiens
Database: Enrichr library LINCS L1000 Chem Pert
Set type: genes differentially expressed after treatment with a drug or compound
Resource: https://clue.io/

Up-regulated or higher (155):
DR1 IFT57 CHD8 CACNG5 ADCYAP1 BTF3P11 PPP1CA SYNRG FGF14 ARMC1 CD44 EN1 DTNA BTBD2 ASRGL1 IGHMBP2 HIGD2A PRAMEF11 ARID5B CFH POU4F2 BRD3OS LMO4 ZBTB24 HADH
TMPRSS3 TRIM13 TAF1A CCKAR FBXL12 NABP1 TRAPPC3 HUS1 ATP2C1 UBQLN2 ITM2B CA14 JPT2 HNF4G CMAS MLEC IRS4 C11orf71 CACNG4 KDM4A CUL4B PRAF2 TBC1D13 GCLC ATP2B3
TAF4 FAIM NPAS2 ADH5 ATXN10 AKR1B1 UBE2C CCL25 PRCP ATP6V0A1 DDB1 ARHGAP19 ABCA4 IGLV6-57 CRBN CCR9 CACNA1G OGT HYMAI SIRT3 NPRL3 SLC5A6 KIF18B COPZ2 XPNPEP1
ATP11A HEMK1 LAP3 OR10J1 HSPG2 ARHGAP33 REEP4 P2RY13 DGCR11 HSPH1 CA4 ATP1A1 TRPM3 CARMIL1 SMYD3 ATP2B1 GPR107 TG NPTN JAG2 REEP5 ZWINT TBC1D1 MELK PGR
SH3BP5 APOOL ATP5F1D DDX31 NPHP4 PAX4 ARHGAP35 GLP2R GPC4 PLCE1 ARHGAP11A C1orf54 BCLAF1 HLTF CAV2 HOMER2 PPP2R5C CUL5 MARS1 UTP14A PHKB MOG DICER1 GABRB3 HIGD1B
ARL8B CPD SYTL2 AKIRIN2-AS1 HAVCR1 CYP2A7P1 GPR22 CDH3 AQP1 CCHCR1 CXCR5 ABCA5 AKR1A1 DUSP5 HNRNPAB ZKSCAN5 NOS3 KCNJ1 EIF1AX IGHM EPHX2 AK2 TAF6 NR3C1 CEP76
PKP3 AURKA RELB TPI1 CCND2

Down-regulated or lower (134):
HFE, DHX16, RETREG2, RXYLT1, DHRS2, EXT2, GUSBP11, DNAJB12, DDX21, BAD, CLPP, EGR4, TFDP1, HDAC3, RPA3, APPBP2, WDR83OS, PGAP4, CSTF1, CD68, ADGRB3, CREBZF, KRT31, EVA1B, COPB2,
VPS28, CDC27, INTS15, DOCK6, CLEC7A, DYNLL1, DAXX, TMEM109, G3BP2, CLUL1, ADCY2, EED, ARHGAP33, FAM53B, DHRS9, C2, GAPDH, HCN2, CPS1-IT1, NTRK2, ZNF274, DECR1, SKP1, RECK, TSR3,
YJU2, DHRS7B, APC, EIF5A, GAP43, APOC4, CPS1, ALOXE3, CD1E, FHOD3, RAB27A, BID, CYP3A43, ALOX15B, ATN1, DAP, AKAP1, CPNE6, CHL1, ATF4, SATB1, PCM1, CD84, GATA3, UFM1,
DEK, CXCR3, MAPKAPK2, STAT5B, HIF1AN, HADHB, TRAPPC14, COIL, LINC00652, GTF2E2, WDTC1, GRK5, CD86, ACAT1, DNAH3, EGR1, ALAD, BABAM2, CHN2, DAAM2, AURKA, GUK1, COL4A6, PDLIM1, GTF3C2,
CD55, SOCS2, NGRN, CHEK2, ELK1, NPEPL1, TRIM2, ABCD1, BAHD1, CASP2, ADCK2, AP3S2, SMC4, DUSP4, ABCG1, FAM111A, ASGR2, SINHCAF, KIF14, PPP2R5D, CNTLN, FBXW4P1, APIP, ASS1, CALCB,
ATXN7L1, FAM120C, TIMELESS, DDR1, ACOT7, FKBP8, ESRRA, B4GALT7, FCER2
